PTPRCAP
Homo sapiens, Harmonizome dataset LINCS L1000 CMAP CRISPR Knockout Consensus Signatures

protein tyrosine phosphatase, receptor type, C-associated protein. The protein encoded by this gene was identified as a transmembrane phosphoprotein specifically associated with tyrosine phosphatase PTPRC/CD45, a key regulator of T- and B-lymphocyte activation. The interaction with PTPRC may be required for the stable expression of this protein. [provided by RefSeq, Jul 2008] (NCBI Entrez Gene Database, 5790)

Link: https://ncbi.nlm.nih.gov/gene/5790
Set type: gene perturbation
Association: gene-gene associations by differential expression of gene A following perturbation of gene B
Measurement: gene expression by L1000 assay

Increased expression (250):
SRC, TFF1, CXCL8, S100A8, NEBL, LCN2, GABRP, TCN1, OLFM4, CA12, LTF, AOC1, IFI27, RARRES1, HBB, LXN, S100P, S100A9, LYZ, GPRC5A, LGALS13, SNCA, CXCL1, CYBA, SRPX,
CXCL5, DKK1, PLIN2, AREG, CAMK2N1, TCF7, GNAS, XIC, PROM1, KRT19, KYNU, TSPAN1, CEMIP, TGM2, SLC39A8, ANXA1, DHRS3, GPX2, MMP7, FHL1, RHOB, SERPINA1, CXCL12, RNASET2, IFI6,
RELN, GALC, PITPNC1, PHLDA1, SMC1A, CEACAM5, LGALS1, HTRA1, CHGB, FCN1, TGFA, CSTA, CTSS, OPHN1, EIF5A, ALDH1A3, ERAP2, MMP12, ADORA2B, SERPINA3, PTHLH, SLC5A6, HCLS1, TNFSF10, LRRN3,
TMEM176A, TMEM176B, TYROBP, GPM6B, SAT1, SRGN, PIK3IP1, AK4, IER3, KRT13, GPR137B, COX4I1, S100A10, SCD5, TARP, C5AR1, TRIM29, PRF1, LITAF, CRK, ASS1, RNF167, PADI2, SRPX2, ISG20,
SERPINB1, MGP, FXYD3, CLDN7, LCK, VAMP8, ELOVL2, MUC2, BAX, PCP4, MAL, CD14, BCL2A1, FXYD5, SERPINB5, IKBKE, BMP7, FEZ1, AKAP12, KLRK1, SELL, S100A12, CTSW, TGFBR2, FAM171A1,
COCH, SORBS1, PRKCQ, CD3D, ATF3, RELB, SPINT2, LCP1, TMEM47, DSG3, SLC6A14, TGFBR3, TNFAIP3, KLHL24, PPBP, C1orf54, EIF2S3, IGLL1, IFITM1, ITGB4, THSD7A, STOM, IRF6, CYP1B1, MUC5AC,
PLIN3, CRABP2, CDH3, F2R, IL1RN, GSTK1, ARHGAP15, ERP44, PEG3, IL2RG, PRKACB, RPS27L, TP53I3, ANXA2P2, PNMA2, GNAO1, GDF15, FGFBP1, ATP1A2, SLC12A2, RNASE6, BBOX1, ACP5, CYBB, TRH,
F2RL1, GPSM3, CYP27A1, CD38, CD74, CPQ, TPD52L1, KLRB1, COTL1, MS4A1, GNLY, LAMP3, BMP4, CTSD, GPER1, LEFTY1, OGFOD1, DLST, ABCA8, OSTF1, CES1, STXBP2, C3, MAGEH1, JUND,
RGS10, THBS1, GM2A, CST1, LAT2, S100A11, MCOLN1, SLA, TUBA1A, COL6A3, PDCD4, CEACAM1, SPINK4, SLC16A4, FPR1, WFDC1, TPBG, NR2F2, AQP3, TFPI2, XYLT1, RNF128, EPCAM, ZMAT3, H2AC6,
CHRDL1, MMP9, SMURF2, CFI, FCGBP, SALL1, STK10, KCNMB1, TAC1, TRMT2B, FAR2, TARBP1, SERPINB9, GABARAPL1, CXCL6, GATM, TACSTD2, TSPO, VWA5A, LPXN, MT1H, RPL36, SASH3, ALDH1A1, LPAR6

Decreased expression (248):
SPRED2, RPS4Y1, DNAJA3, EIF1AY, KDM5D, COL11A1, PAK1, DAPK1, TSPAN4, AMDHD2, TNS3, THY1, THAP12, GAB2, TPSAB1, FGFR1, CXCL9, ID1, TMPRSS4, NEAT1, CHN1, CRISP3, COPS7A, TENT4A, SKIC2,
COMP, USP7, KANK2, CADM1, GARS1, PTP4A3, CLNS1A, RRS1, SLC20A1, PDGFC, PPFIA1, SCGB2A1, ARNT2, SLBP, BAD, BASP1, CFH, PEG10, TCF4, CAV1, CEBPA, TACC3, DSG1, LRRC15, RXRA,
APOC3, SSBP2, SMCO4, NARS2, CRIP1, CYTH1, COL10A1, DDX3Y, NVL, CLGN, ALG8, DUSP7, PNN, NOP2, SLC39A14, F13A1, CHKA, TAGLN, DSC1, GNAI1, MTCL1, E2F8, MELK, CNN3, ETS2,
LUM, SLC39A6, PDGFRA, DNMT1, MAEA, TRIO, ZBTB35, NXF1, CIAO3, PDPK1, SCGB1D2, NOTCH2, SLC38A1, ZEB1, CP, APOB, ZBTB18, TWIST1, NINJ2, UVRAG, NBPF10, RPL10, ARHGAP29, RERE, HIC2,
ASPN, SH3BP4, ST3GAL5, CHKB, MGRN1, HAL, SEMA3C, MIR22HG, MPRIP, OBSL1, WDR45B, TIMP3, SOCS1, CCNL2, NSD2, PCGF3, GLS, FGG, NPC1, STIP1, PPP4R1, GRAMD2B, HSD17B2, FIP1L1, IMPA2,
FGFR3, ADO, ABCC4, FAM193A, ACIN1, CYP26B1, AGAP1, ENPP1, RSF1, MRPL12, GNA11, C2CD3, PFKM, PMP22, RCHY1, APOA2, SKP2, PAXIP1, AAMDC, CBX1, LGR4, SEPTIN10, BCHE, PAFAH1B1, CA2,
LIMCH1, CXCL10, TMEM106C, RAB6A, FAM13A, CERK, PRPF3, DSE, PWP2, LOX, DGS2, PKD2, PITX2, ARHGEF12, RAPGEF2, MXRA7, CREBBP, TCF12, NOTCH2NLA, SOCS5, NXN, NCOA2, MMP2, PTPN13, PLCXD1,
AKAP17A, JAG1, FASTKD3, COA4, YTHDF1, TMEM126B, PAPSS1, ZMIZ1, CTSV, CD99, GOLGA4, FOCAD, NFIC, SPRY1, TNNI2, BCAT2, SLC29A1, SMARCA4, NPHP4, DOCK9, TBCD, PDGFRL, UGT2B17, NCOR2, ID3,
KIAA0232, PPP1R14B, DPYSL3, STK26, AKR1B1, LAPTM4B, NECTIN3, CCN3, LORICRIN, NOVA1, TASOR2, WT1, TARDBP, SIRT3, BMP2, KAT2B, METTL3, SNX7, PER3, TPD52, CHN2, CREBZF, VTCN1, COL5A1, PYGL,
EIF4A3, MET, SFTPB, UBXN2B, FAM110B, FOLR1, RAB38, NKTR, PLXNC1, CDC20, REV1, ACAD8, DHCR24, AHNAK, IPO9, KRAS, NUAK1, GAS2, ADIPOR2, CEP131, SUSD6, RNF138, CD1E
